MCF7 RESVERATROL 10UM 24H
Homo sapiens, Enrichr library Sciplex Drug Perturbation Signatures 2025

Set type: genes differentially expressed after treatment with a drug or compound
Resource: https://jaspar.elixir.no/

Up-regulated or higher (500):
ABCA12 ABCF1 ABHD12 ABHD2 ABL2 ABTB2 ACADVL ACAP2 ACBD6 ACOT7 ACTG1 ACTN1 ADGRG6 ADGRV1 ALG12 AMIGO2 ANKRD27 ANO6 ANP32A ANXA2 AP3D1 APOLD1 APP APPBP2 AQR
AREG ARFGEF3 ARHGAP32 ARID1B ARIH1 ARSD ASAP2 ASCC3 ASPM ATOSA ATP5F1A ATP5MC2 ATP9A ATXN1 ATXN7 AUH AZIN1 BARD1 BASP1 BBX BCAP31 BCAS1 BCAS2 BCL7C BDP1
BMP7 BRCA1 BRF1 BRI3BP BRWD1 CABIN1 CADM1 CALM2 CALR CANT1 CBX5 CCN5 CCND1 CCNI CD151 CD59 CD81 CDC25C CDPF1 CELSR2 CENPB CERCAM CERS2 CHCHD2 CHID1
CHSY1 CLASP2 CLDN4 CLIP1 CLNS1A CLSTN1 CMBL CNNM2 COPB1 COPB2 COX6C CPA6 CREBBP CSNK1G1 CST3 CTSD CYB561 CYBA CYRIB DAAM1 DCAF5 DCAKD DDB1 DDB2 DEGS2
DFFA DHCR7 DIAPH1 DIAPH2 DIAPH3 DLGAP3 DNAJC22 DNAJC3 DNAJC5 DNAJC8 DNMBP DNMT1 DOCK4 DSCAM DSPP DSTN EEF2 EIF3H EIF4G3 ELOVL6 EMP2 EPS8 ERC2 ERG28 EXOC6
EYA2 FAM168A FAM234A FASN FBXO34 FBXW11 FLNA FLYWCH1 FNDC3B FOXA1 FOXO1 FOXO3 FTH1 FTSJ3 FXYD3 GAPDH GAREM1 GINM1 GIT2 GLI3 GLUL GNAQ GOLPH3 GPD1L GPRC5A
GRAMD1A GRB2 GREB1 GRINA GTF3C2 HACD3 HERC4 HID1 HIF1A HINT1 HM13 HMGCR HNRNPA1 HP1BP3 HSP90AA1 HSP90B1 HSPA5 HSPB1 HSPH1 HYCC2 IDH3G IER3 IGF1R IQGAP1 IRAK1
ISY1-RAB43 ITGB5 ITM2B JTB KAT6B KCNJ3 KCNK15 KIAA0319L KIF14 KLHDC4 KRT80 LAGE3 LAMP2 LAPTM4A LCOR LGALS3 LITAF LOC102724023 LOC112694756 LONP2 LPP LRP1B LRRFIP1 LTA4H LY6E
MACF1 MADD MAGT1 MARCHF6 MARCKSL1 MAVS MBNL1 MDM2 METRN MFGE8 MGST1 MICALL2 MICU1 MICU2 MIPOL1 MKI67 MLLT10 MLPH MLXIP MON2 MRPL13 MRTFA MTDH MYADM MYBL2
MYO10 MYO1D MYO1E MZT2A N4BP3 NAA50 NAV1 NBPF19 NCOA3 NEBL NECTIN2 NEDD4 NEMF NFATC3 NIBAN2 NOP58 NPC1 NPC2 NQO1 NRAS NRIP1 NT5C2 NUCKS1 ODF2 OLA1
ORMDL2 OS9 PA2G4 PABPC1 PACS1 PACSIN2 PAN3 PATJ PAWR PBX1 PCDHB16 PCED1B PCSK6 PCYOX1 PDS5A PDSS2 PHACTR2 PHACTR4 PHGDH PHTF1 PHYKPL PIGL PIP5K1A PKM PLD3
PLXNB2 PMEPA1 PODXL POFUT3 POMT2 POU2F1 PPIB PPM1D PPM1E PPP1CA PPP2R5C PPP2R5E PRICKLE2 PRKCSH PROC PRR11 PRSS8 PSD4 PSMA4 PSMB5 PSMD6 PSME4 PTBP1 PTGES3 PTK2
PTMA PTMS PTPRE PTPRF PTPRK PTTG1IP PUM1 PUM3 R3HDM1 RAD23A RBBP7 RBM47 RDX REEP5 RERE RERG RET RIPK2 RNF103-CHMP3 RNF169 RNF223 RNF38 RPL11 RPL12 RPL13A
RPL15 RPL23 RPL27 RPL29 RPL30 RPL31 RPL32 RPL34 RPL35A RPL36A RPL37 RPL37A RPL5 RPL7 RPL7A RPLP0 RPLP1 RPS12 RPS16 RPS17 RPS18 RPS19 RPS2 RPS21 RPS23
RPS25 RPS28 RPS29 RPS3 RPS3A RPS5 RPS6 RPS6KA5 RPS8 RPS9 RRBP1 RRM2 RSL24D1 RTN3 RXYLT1 S100A10 S100A11 SACK1H SBNO1 SCD SDC1 SDC4 SEC24B SEC61A1 SEMA4B
SEPHS2 SEPTIN9 SERINC5 SERPINA3 SEZ6L2 SFXN5 SHC4 SIL1 SIPA1L3 SKIL SLC19A1 SLC25A13 SLC25A3 SLC37A1 SLC39A6 SLC44A2 SLC4A2 SLC4A7 SLC7A1 SLTM SMAD3 SMURF1 SNRPB SNTB2 SOS1
SOX4 SPATS2 SPINT2 SPSB1 SPTAN1 SPTBN1 SREBF1 SRP14 SSH2 SSR4 STAP2 STIL STX12 SUCO SUMF2 SYAP1 SYNJ2BP TACC2 TAF3 TAGLN2 TANC2 TANK TAPBP TBC1D16 TBC1D2B
TBCD TFF1 TGFB2 THADA THRB TIAM1 TJP1 TLK1 TLK2 TMBIM6 TMED10 TMEM123 TMEM131 TMEM150C TMEM205 TMEM43 TMEM64 TMEM87A TMSB10 TNFRSF21 TNPO3 TOB1 TPR TPT1 TRIM37
TRIM4 TRIO TRIR TTF1 TTPAL TUBA1A TUBA1B TUBB TUBB4B TUBD1 TXNRD1 UACA UBA2 UBAP1 UBB UBC UBE2E1 UBE2H UBE2R2 UBL3 UBL4A UBR2 UBR5 UGDH URGCP
USP13 USP15 USP7 VAV2 VCL VMP1 VPS72 WBP1L XIAP XPO6 XRCC5 YIPF4 YWHAQ YWHAZ ZCCHC7 ZDHHC7 ZFP36L2 ZHX3 ZMAT3 ZNF331 ZNF609 ZNF703 ZNF804B ZNF91 ZSWIM6

Down-regulated or lower (496):
ADAR, ADCY1, ADCY9, ADD1, AGO3, AGR2, AHCYL2, AHNAK, AK1, AK3, AKAP1, AKAP10, ALKBH5, AMMECR1, ANK3, ANKIB1, ANKRD11, ANKS1B, AP1G1, AP1S1, AP2M1, AP2S1, AP3M1, ARHGAP10, ARHGAP35,
ARHGEF28, ARID4B, ATAD2, ATAD5, ATG2B, ATRX, BCAS3, BCL2, BIRC6, BLTP1, BLZF1, BPTF, BRD4, BRIP1, CALCR, CAMKMT, CAND1, CAPZB, CARS1, CASP8AP2, CCDC12, CCDC138, CCDC6, CCSER1, CDC42,
CDC73, CDK17, CDKAL1, CENATAC, CEP170, CHD9, CHLSN, CINP, CLIC1, CLIC4, CLINT1, CMC2, CNKSR3, CNOT6, COBL, COG5, COG7, COL4A5, COP1, COPE, CORO1B, COXFA4, CPSF6, CPSF7, CRACD,
CRTC3, CSAD, CSDE1, CTCF, CUX1, DARS1, DCAF7, DCPH1, DDAH1, DDX27, DDX42, DENND1A, DENND5A, DHTKD1, DICER1, DIDO1, DIP2C, DIPK2A, DNAJB6, DOCK1, DOCK9, DPP3, DRC4, DYNC1H1, DYNC1LI2,
EAPP, ECD, ECPAS, EEIG2, EHMT1, EIF2AK2, EIF3E, EIF4B, EIF4G1, ELAPOR1, ELF2, EMCN, ENO1, ENOSF1, ENSA, ENTREP1, EPB41, EPB41L5, EPHA4, EPHA6, EPN2, ERN1, ESR1, ESYT1, EXOC4,
EXOC6B, FAF1, FAF2, FAM222B, FBXL18, FBXO42, FCHSD2, FER, FGF12, FLNB, FNBP1, FOCAD, FREM2, FRYL, FZR1, GAN, GARRE1, GATA3, GCN1, GFRA1, GLG1, GNGT1, GOLGA2, GON4L, GPATCH8,
GPC6, GPS1, GRHL2, GTF2F2, GTF2IRD1, GTF3C4, H2AC6, H2AZ1, H2BC5, H3-3B, HAPSTR1, HDGF, HECW2, HELLS, HELZ2, HERC2, HERC6, HIBCH, HIP1, HLA-E, HMCN1, HMGB1, HMGB2, HNRNPA2B1, HNRNPD,
HNRNPK, HNRNPU, HS3ST3A1, HSPA9, HSPD1, IBTK, IDH2, IFI27, IFI6, IFITM3, IGFBP5, INHBA, INO80D, INPP4A, INPP4B, INTS2, INVS, ISG15, JARID2, KANK2, KCNK5, KDM2A, KDM3B, KDM5B, KIAA1217,
KIAA1671, KIAA1958, KIF13A, KIF21A, KIF2A, KLHL8, KMT2A, KMT2C, KMT2E, KMT5B, KRT18, KRT19, KYNU, LAMP1, LARGE1, LATS2, LCORL, LDLRAD3, LGALS12, LIMK2, LLGL2, LMBR1, LNX1, LPGAT1, LRBA,
LRRC41, LSM14A, LTBP1, LUC7L3, LYPD6, LYPD6B, MACROD1, MACROD2, MAL2, MAML3, MAN1A2, MAP2K1, MAP3K2, MAP3K5, MAPKAP1, MARK3, MASTL, MAU2, MBD5, MBTD1, MECP2, MED27, METTL15, METTL2A, MFSD12,
MPHOSPH10, MROH1, MRPL52, MRTFB, MTA3, MTCH1, MTG2, MTM1, MUC1, MXD4, MYB, MYBL1, MYL12A, MYO6, MYOF, N4BP2L2, NAALADL2, NBAS, NCOA1, NCOA2, NCOR1, NDUFS1, NEDD8, NFAT5, NFIB,
NFKB1, NFX1, NIPAL2, NLK, NOS1AP, NPAS3, NPNT, NR2F2, NRCAM, NRG3, NRP1, NT5C3A, NUP58, OSBPL10, OSBPL1A, PAFAH1B1, PAICS, PANK2, PAPOLA, PARD3, PARD3B, PARK7, PARP14, PARP9, PBX3,
PCDH7, PCNT, PDE7A, PDK3, PDS5B, PFDN5, PFKL, PFN1, PHF21A, PHF3, PLCB1, PLK2, PLXDC2, PMP22, POLA1, POLR2A, PPFIBP1, PPIA, PPIP5K2, PPM1H, PPP2R1A, PPP3CB, PPP6R3, PRCC, PREX1,
PRPF3, PRRC2B, PRXL2A, PSMA3, PSME1, PSPC1, PTPN11, PUM2, R3HDM2, RAB3GAP1, RAB5A, RAB7A, RABEP1, RABGAP1L, RACK1, RAD51B, RAD9A, RAN, RANBP9, RAPGEF2, RAPH1, RARS1, RBM14-RBM4, RBM39, RC3H2,
RGS6, RHOBTB3, RIGI, RMND1, RNASE3, RNF149, RNF216, RNPS1, ROCK1, RPL8, RPRD2, RREB1, RTF2, RUFY1, SACK1B, SAFB, SBF2, SCLT1, SCUBE2, SDCCAG8, SDK1, SEC14L1, SECISBP2, SEMA3C, SETD5,
SETDB1, SETX, SFMBT2, SFXN1, SFXN2, SGCG, SH3BGRL, SH3BP5, SIDT1, SIK3, SKAP2, SLC1A5, SLC24A3, SLC25A26, SLC25A29, SLC26A2, SLC6A4, SLC7A2, SMARCA4, SMC1A, SMC4, SMC6, SMG6, SMIM44, SMYD3,
SPIDR, SPIRE1, SPOPL, SRBD1, SRGAP1, SRRM2, SRSF4, SSBP2, STARD10, STARD13, STAT1, STC1, STK10, STK24, STRBP, STX6, SUCLG2, SULF2, SUMF1, SUPT6H, SYCP2, SYNE2, SYTL2, SYTL4, TAC4,
TBC1D5, TBC1D9, TCERG1, TCF12, TDRD7, TENM3, TET2, TEX14, THOC2, THRAP3, THSD4, TMEM120B, TMEM164, TMEM41A, TMTC2, TNKS2, TNRC18, TNRC6C, TOM1L1, TOM1L2, TOP6BL, TOPBP1, TPM3, TRERF1, TRIM26,
TRPM7, TRPS1, TTLL10, TUFM, TYW1, UBE2K, UBE3A, UBR3, UBTF, UIMC1, UPF1, UQCRC1, USP22, USP34, USP48, USP6NL, USPL1, UST, UTRN, VAC14, VDAC2, VPS13B, VSIG10, VWA8, WDFY2,
WRN, WSB1, WWC1, WWC2, WWOX, XBP1, XPO1, XRCC6, XXYLT1, YY1, ZBTB7A, ZC3H13, ZC3H3, ZC3HAV1, ZFHX3, ZFYVE16, ZMYM2, ZNF33A, ZNF37A, ZNF638, ZNF83
